Organism: Homo sapiens
Source: Harmonizome dataset Tahoe Therapeutics Tahoe 100M Perturbation Atlas
Set type: drug perturbation
Association: gene-drug perturbation associations by differential expression of gene following drug perturbation
Measurement: gene expression by RNA-seq

Increased expression (100):
ROBO2 FTH1 GAPDH PDE4D HSP90AA1 PM20D1 HSP90AB1 PABPC1 THSD4 ERO1A TXNRD1 GRAMD1B VIM DOCK4 MCL1 KYNU FTL POTEF MKLN1 FNDC3B ZFAND3 LDHA PITPNC1 NRG1 EGR1
RPS4Y1 CCNL1 RPLP0 CYP24A1 HMGA1 PCBP2 EDIL3 GLIS3 CYP1B1 CITED2 MAP3K20 BASP1 TFG COPA ASPH GPRC5A EFNA5 TMEM131 DST IMMP2L OSMR ANKRD28 PTK2 STAT3 ASH1L
FAM107B PKM TPM4 RERE TBL1XR1 EEF2 ZNF207 PHLDA1 PFN1 PLOD2 CXCL8 VDAC1 PSMD14 USP3 BIRC6 ANKRD11 TNPO1 SOD2 MBNL1 NEGR1 YBX1 MAML3 KCNMA1 TTC28 WWOX
ITGAV PLS3 RAD51B MACF1 ARHGAP12 HSPD1 UTRN ITGA2 CSGALNACT1 MTHFD2L AK1 NTN4 PDE8A OAZ1 MYOF SLC2A3 FXR1 WBP11 CMIP PDIA6 S100A10 SLC39A14 FTO SDC4 ITGB1

Decreased expression (100):
HSPA5 HSP90B1 MT2A TM4SF1 RPS2 HSPA8 ERRFI1 EIF1 TAF1D NPM1 CAVIN1 RPS8 AKAP12 MKI67 KTN1 RBM39 SPTBN1 KDM3A AP2B1 CLTC EEF1A1 SRGAP1 RPL19 PPP1CB TFPI2
CALM2 RPL4 MIS18BP1 TPD52 ANXA1 RPL7 NUSAP1 GOLT1B GOLGA4 MARK3 BNIP3L MBTPS1 PPP6R3 GOLGB1 PTP4A1 RSRC2 STC1 RPL3 ETS1 BRD2 H1-4 CYTH1 STK4 P4HA1 RPL17-C18orf32
MAPK8 HNRNPUL2 RPS3 SRRM1 RPL6 PUM2 TPT1 RPS27A ARHGAP29 GON4L RFWD3 NUFIP2 DDX46 DLGAP5 PRPF3 NCAPD2 RPL23 THOC2 NOB1 SERF2 RPL9 TASOR2 CTDSPL2 UBR5 TRIM37
RECQL TIAL1 RPL26 EIF3E TMSB10 CENPE MORF4L2 EIF3B EP400 HERPUD1 ADAR MED6 CENPF PHF20 RPL34 PPP4R3A FCHO2 HNRNPU S100A6 ATP2B1 OSBP ITFG1 PRC1 PDCD11 NCEH1

Set: Bestatin (hydrochloride)_NCI-H2030
Bestatin (hydrochloride) perturbation in NCI-H2030 cell line (Tahoe Therapeutics)
